MTCH2
Homo sapiens, Harmonizome dataset LINCS L1000 CMAP CRISPR Knockout Consensus Signatures

mitochondrial carrier 2.  (NCBI Entrez Gene Database, 23788)

Link: https://ncbi.nlm.nih.gov/gene/23788
Set type: gene perturbation
Association: gene-gene associations by differential expression of gene A following perturbation of gene B
Measurement: gene expression by L1000 assay

Increased expression (249):
MMP7, RNASET2, PLCB1, CXCL12, RRS1, DHRS2, MDK, SRPX, KRT19, SFRP1, TCN1, EEF1A2, DKK1, DMD, MGP, TFF1, MT2A, AKAP12, S100P, PDGFRA, PPP1R3C, AMDHD2, SERPINB2, COL14A1, DLK1,
MT1H, TSPYL5, S100A11, FST, GABRP, FLNA, LAMP5, KRT23, MT1HL1, COL6A3, MT1G, GUCY2C, THBS1, CYBA, PEG3, MMP1, NT5E, SERPINA5, MT1F, MT1E, MAGEA3, TFPI, PHLDA1, VTCN1, MT1X,
MGLL, SERPINA3, MYBL1, TXLNA, MAGEA12, OSR2, ALB, PRKCA, TSPAN8, CCN2, IGF2BP3, LYZ, TESC, AGR2, VPS13C, PLXNA1, GOLGA8A, APOB, SERPINA1, EFEMP1, PLK1, NFATC3, UAP1L1, NELL1, APH1A,
SPINK1, POSTN, TWF2, FHOD3, OLFM4, GMDS, KRT7, EMILIN1, OGN, PCSK1N, PTGER2, GNG11, SPP1, THBS4, CAPN6, IGFBP5, AFP, SLC6A14, SLC75A1, NRCAM, PNKP, LGALS3, PRR4, AOX1, IGFBP4,
TPI1, HOXC6, FCGBP, TNNI2, MLXIP, ZNF185, TPD52L1, HOMER1, MATN2, COL9A3, SACS, RGS4, DEFA5, GALNT10, P4HB, MOXD1, ADAT1, ALDOB, LCN2, PROS1, REG1A, EEIG1, ITGB4, AKR1B10, IGFBP1,
ROBO1, ERBB4, ANXA9, TFF2, TM4SF1, PKM, TGFBR2, PRUNE2, LAMA2, BICC1, ADISSP, LPIN1, MX2, BAD, ARHGAP29, CIB1, REV3L, ANK2, HIP1R, NQO1, SEC61A1, KRT16, RELN, WNT5A, ITPRID2,
TRPM4, PDLIM4, RAMP1, NDP, QSOX1, KRT14, NR2F2, KRT15, CLDN10, APOA1, DZIP1, FSCN1, RUNX1, TMEM45A, COLEC11, AGRN, HS2ST1, SCGB2A1, GLS, APOA2, COL6A2, NBEAL2, PAH, USP13, HSPA1A,
PLLP, ADGRL2, SMAD3, PPP1R14B, AHSG, EEF1D, UBE2S, ANXA5, FOXD1, C14orf132, FLRT3, GPI, CTSD, LTBP2, HAMP, PLEKHM1, WASHC4, CHRDL1, DUSP9, CRISP3, MOK, SGCE, HSD17B2, LRCH4, CLTB,
CTSA, ELAPOR1, PRKD1, UBE2E3, SLC35A3, MGAT4B, UBQLN2, COL2A1, COPS7A, ATP6V0D1, CDH2, AURKB, CFI, LY6D, SSBP2, ANPEP, SOBP, ASRGL1, RECK, SNCA, CLEC11A, MIA, MVP, DLD, CALML5,
DEFB1, MYOT, PDE8A, CRYAB, ISLR, SNAI2, PDZK1IP1, IGFBP2, C7, SDC1, LPCAT1, PDLIM2, ELF1, DMTF1, CX3CR1, MRPS12, CNOT4, TGFBR3, KCNF1, PLK2, CST3, GATA3, EMC9, PEG10

Decreased expression (250):
MAP7 CXCL10 ATP6V1D GNAS PAK1 CXCL9 CXCL13 IDO1 LAMP3 S100A8 CXCL11 WDR7 GLUL RGCC ELOVL5 ANOS1 GAL SERPINI1 EIF1AY ATF3 TSC22D1 TMSB15A DNAJA3 AQP1 SAT1
MICAL2 GBP1 BCL11A PCK1 CYB5A TNFAIP6 ALG8 GIMAP4 CD52 BMP4 RSAD2 ACOT13 IFIT1 CNTNAP2 S100A9 ALDH7A1 OAS1 HSD17B6 SPRED2 TIMP3 CLNS1A FIS1 SORD RHOH HCP5
CHKB CXADR SLC1A3 IFITM1 ADGRF5 HILPDA RAPGEF5 GJA1 HOPX GUCY1A1 GSTO1 FZD5 AAMDC CFB KIAA0040 IFI44L SNX10 NR1H3 LRIG1 TPD52 SPON1 SPINK2 ESRP1 CD2 SELENOP
CCL4 TOX3 OAS2 FLT1 SPRY1 ALDH3A2 FAM30A KDR AMACR HSD11B1 UQCRQ RSF1 GLO1 MMP12 KDM5D TAL1 KCNJ2 RAB13 OLR1 CTSS GCLC DEPP1 ADM AQP9 EIF2AK2
METTL5 MYCL TNFAIP3 SOX11 ADAMDEC1 EXPH5 TSPAN31 PSMB9 NARS2 GZMA SHTN1 AZGP1 LRRC15 SLAMF7 PPL TESMIN SLPI IRS2 GM2A COL5A2 ACP5 NDUFB1 HOXB2 NDUFB6 IL1RN
KLF9 MTARC1 CD99 SCARB2 GUCY1B1 PEA15 GPC4 HSD17B4 SH3GL3 MARCHF6 TAP1 ST18 BTG3 RARRES2 CLIC2 RTN1 NQO2 DPYSL3 MEA1 ENPP4 AUH PEX7 PDLIM1 CPA3 OAS3
GNG10 KLHDC2 APOC1 ARHGAP44 DAXX CAPG MCOLN1 GIMAP6 APOL6 UBB SMCO4 RNF5 RTP4 SLC16A1 MFSD6 CCND2 PSMA3 TRIM21 CNIH4 NDFIP1 CCL18 TMEM140 ST6GAL1 CD83 PIP5K1B
SC5D ISCU PNP CCL14 RDH11 DDX60 CD40 SOD2 ZNF586 TGM2 MALL STOM NVL GANAB NAMPT CSRP2 LTA4H CHAC1 GCH1 RAD23B SLC17A4 PEX19 H1-2 PPA1 IFI27
TDO2 PTPRD CHI3L1 FRS2 CEACAM6 ABHD17B CSAD CHMP5 MYO1D IGSF6 CD38 SELL SEPTIN10 SEMA4A PTK2 CHN1 SERPINB9 RAPGEF2 TREM1 CD84 PLXNC1 IFIT5 HLA-DQA1 LEF1 AKR1B1
ABCC4 MREG MMP9 AQP4 CA2 AP2B1 SNX13 TNFRSF9 LXN TCF4 EGFL6 MECOM IL18 CSF2RB H2AC6 DCSTAMP CLEC4A CASP10 PRKCZ CD55 TADA2A HOXB13 SEC14L1 TSPAN13 GPRC5A
